# GATA3 OE HUMAN GSE24249 CREEDSID GENE 649 UP

Organism: Homo sapiens
Source: ChEA3 benchmark signatures
Content: genes that go up after a single transcription factor is knocked out, knocked down or overexpressed (GEO study)

Genes (355):
PHKA1, RNF182, KRT14, EFNA1, ENTPD7, CD274, SLC67A1, CRISPLD2, GAD1, TGM2, CPA4, TMEM45B, MCC, MFAP3L, VGLL3, TFEB, GDPD5, ADGRB2, AK5, VLDLR-AS1, CCN3, TM2D3, MARVELD2, ENPP4, NAV1,
RBPMS2, PAPPA, DPYD, STAT4, MMP12, CXADR, HSPB8, RASGRP1, PPARG, PTPN3, SLC67A2, ARHGEF5, HKDC1, INHBA, SACK1H, LYPD6B, TMEM51, LUM, SMYD3, ZNF204P, FAM184B, DOCK11, RBP7, ARHGEF34P, ZNF184,
BANK1, TSTD1, PSG7, LOXL1-AS1, SENP7, HSD3B1, EIF5A2, VWDE, EPCAM, PPARGC1A, CGA, LYPD1, CHRNB1, TINAGL1, GSTM4, ABCG2, NUP210, LYPD6, GLIPR2, TRIM29, MYH15, GPRASP2, RHOJ, SLC1A4, SH3BGRL,
MEST, TSPAN14, SCG5, NHEJ1, HTR1D, MATN2, CHRDL1, CTAGE9, PROS1, LPL, C1QTNF1-AS1, PRSS16, MTM1, SLC4A4, RHPN2, OR7E14P, TNFRSF11B, DNER, SLIT2, GULP1, ERMP1, IL1A, QPCT, MMP1, ZDHHC9,
CST6, CHMP4C, EPPK1, TRIM43B, C4BPB, RFESD, GRTP1, UGT1A10, TRBC1, TPD52L1, ANKRD20A9P, CLCN5, NEBL, LIMA1, DENND2D, SHROOM2, SLC44A1, JAG2, PLLP, LRRC20, TEX2, RBPMS, MCOLN2, FAM174B, IFI30,
JCAD, VLDLR, ENAH, PSG11, AS3MT, PON3, MAP3K7CL, ADAMTS9, ANKRD20A5P, PSG2, LURAP1L, LRRC1, ANKRD30B, AASS, SACK1A, PRSS3P2, RGS4, AP1S3, MYO5C, CLIC5, LPAR2, ZNF542P, PRND, ERBB3, RAP1GAP2,
ENOX1, BMP5, SLC44A2, EDN2, PSTPIP2, PIP4K2C, MST1R, TMEM170B, TMC5, TIMP4, PLEKHA1, SLC27A2, SLC12A8, ZNF365, GABRE, TNFRSF19, BMAL1, TMEM38A, CNST, SAMSN1, LOXL1, FAM13A, SLC22A5, MGAM, CDS1,
IL18, NEK7, RTKN2, IFI27, PSG1, ELL3, RASSF2, GPRC5B, DEPDC7, TSPAN13, GSTM2, TMEM40, CYSTM1, MAL2, ATP8B1, ANXA8, STYK1, ZBED10P, NPPB, B4GALT4, HEATR5A, GJB3, GBP2, IFI35, F11R,
LAMA5, MISP, EGF, ID2, HMCN1, ZNF385B, BIK, KLHL24, UCA1, PITX2, GRAMD2B, SNORD123, NBEA, GLIS3, CRABP2, PORCN, GCH1, LACC1, LINC00294, MMP3, GSTM1, ABCA1, WT1, SRGN, TUFT1,
OVOL2, RCAN2, AMPD3, ENTPD3, RELL2, GYG2, LINC01088, GPR87, MYO1E, MLLT11, FOXQ1, ACOT4, SLC12A7, DAW1, MAPK13, PKP3, SYTL4, CUL4B, JUP, RETREG1, MAOA, TSPAN1, SNX10, GPR137C, PSG6,
EEF1A2, BHLHE40, ADARB1, DACT2, HCP5, PDE8B, FKBP1B, CDK17, SGK1, RIPK2, DUSP2, RAB17, TARS3, LINC01085, ZNF165, KIAA1549, CMTM8, CPEB4, PSG4, UBASH3B, MPZL2, DHRS3, CA2, FOXO6, ATOSA,
GPC1, FRMD3, DMKN, TRIM62, KRT33B, FBLIM1, TNFAIP3, HES4, DIRAS3, MATCAP2, SLC47A1, OTUD1, NUP62CL, PBX1, TNIK, SLC7A11, TCN1, RGS5, PSG9, AP1G2, CACNA2D1, TMEM184A, ST14, GRAMD1B, DPP4,
CCL26, MOXD1, SPECC1L, ZNF641, HHIP-AS1, PSG5, LIPG, LONRF2, COL4A5, NUAK2, UGT1A4, SPINT1, ZG16B, CTAGE8, LSR, AHNAK2, CDH1, MCOLN3, KRT34, PTPN22, PSG3, SMKR1, PTGES, PRSS3, CYP24A1,
SCG2, GASK1B, ITGA2, RHOD, PJA1, ALDH1A3, FHL2, TMEM139, FOXC1, SUSD3, CYFIP2, LY6E, CCDC85A, RAB9B, LAMC2, RDM1, MYO10, CXCL16, PPL, GLRX, HEY1, ATG4A, KRTAP2-3, HHIP, PRSS1,
SLCO2A1, CLDN3, EVA1C, SLC40A1, AQP3
